Organism: Homo sapiens
Source: Harmonizome dataset Carcinogenome Chemical Perturbation Carcinogenicity Signatures
Set type: small molecule perturbation
Association: gene-small molecule perturbation associations by differential expression of gene following small molecule perturbation
Measurement: gene expression by L1000 assay

Increased expression (7):
RELB, NR3C1, AKT1, MAP7, ANO10, CDC25B, GADD45B

Decreased expression (14):
PROM1, CIAPIN1, PSMD10, CXADR, WASHC4, TSPAN4, RANBP17, CD93, KIF20A, TRDMT1, MATN1, ADGRA2, MT1X, NANOS2

Gene list: CRCGN015_HEPG2_48H:P01
acedapsone 98.29 um perturbation at 48 h in HEPG2 (Carcinogenome)
